Organism: Homo sapiens
Source: Enrichr library LINCS L1000 Chem Pert
Set type: genes differentially expressed after treatment with a drug or compound
Resource: https://clue.io/

Up-regulated or higher (56):
ABCA6, ADCY2, ADH5, ALMS1, APBB2, APEH, APRT, ARID5B, ASB4, ASRGL1, B9D2, BCAN, CALU, CASP1, CCNF, CDC25B, CTRB2, CYP2E1, CYP2W1, DBT, DDR2, DPT, EDAR, ERGIC3, ERLIN1,
ERO1B, EYA2, GAA, GAR1, GNL3L, GOLGA2, GULP1, H2BC8, HRC, HSD17B11, IGFBP1, IGFBP2, INF2, ISG20, ITGA8, ITGB2, ITSN2, JPT2, KRT8P12, LMO4, MAIP1, PDGFRL, PNP, PROS1, PTK2B,
RERGL, SLC27A3, SNCA, STK10, TRIM13, ZDHHC11

Down-regulated or lower (89):
ACTA1, ACTB, ADAM5, ADCY1, ALDH6A1, ALOX12B, AMD1, AMH, ANKHD1, ANKLE2, ANKRD2, ANO10, ARHGAP26, ARL1, ARMC8, ARSB, ASB1, ATP6V0E1, ATP6V1D, ATP8B4, BCL2, BCL6, CADM4, CD86, CDC14A,
CDC16, CDKL5, CENPA, CES3, CGREF1, CNOT4, COL4A6, COL5A1, CPNE6, CPOX, DAXX, DBN1, DCAKD, DEGS1, DENR, DLX4, DNAH3, DNAJC1, DUSP3, E2F4, EED, EIF4EBP1, EIF4G1, FERMT2, FKBP15,
FLJ11292, FOLH1, FUBP1, FXYD3, GABRG2, GAS7, GFI1B, GGNBP2, GNB3, GPLD1, GPX7, GRK3, GTF2A1, GUCA2B, GUCY1A2, H2BC5, HK3, HNRNPC, IPPK, JMJD6, KIF14, KIFBP, KLHL27, LAGE3, MYL9,
NALF2, PAFAH1B3, PLA2G2E, PTPN21, PTPRC, PTPRF, SACK1E, SATB1, STAT5B, TGFBR2, TIMM17B, TSPAN3, WASF3, ZC2HC1C

Set: CPC010 MCF7 24H-BRD-K41845021-10.0
